Set: CRCGN008_HEPG2_24H:H18
Species: Homo sapiens
Database: Harmonizome dataset Carcinogenome Chemical Perturbation Carcinogenicity Signatures
Description: (2s)-2-amino-4-(ethylsulfanyl)butanoic acid 0.67 um perturbation at 24 h in HEPG2 (Carcinogenome)
Set type: small molecule perturbation
Association: gene-small molecule perturbation associations by differential expression of gene following small molecule perturbation
Measurement: gene expression by L1000 assay

Increased expression (81):
- P4HTM (prolyl 4-hydroxylase, transmembrane)
- ABCC5 (ATP binding cassette subfamily C member 5)
- MLLT11 (MLLT11 transcription factor 7 cofactor)
- TIAM1 (TIAM Rac1 associated GEF 1)
- ADRB2 (adrenoceptor beta 2)
- FCHO1 (FCH and mu domain containing endocytic adaptor 1)
- CARMIL1 (capping protein regulator and myosin 1 linker 1)
- RPL39L (ribosomal protein L39 like)
- HERC6 (HECT and RLD domain containing E3 ubiquitin protein ligase family member 6)
- MSRA (methionine sulfoxide reductase A)
- MYLK (myosin light chain kinase)
- NOSIP (nitric oxide synthase interacting protein)
- PRKCD (protein kinase C delta)
- CBR3 (carbonyl reductase 3)
- EGF (epidermal growth factor)
- FZD7 (frizzled class receptor 7)
- TAC4 (tachykinin precursor 4)
- ANO1 (anoctamin 1)
- JADE2 (jade family PHD finger 2)
- PRR15L (proline rich 15 like)
- CCL2 (C-C motif chemokine ligand 2)
- SNAP25 (synaptosome associated protein 25)
- KIT (KIT proto-oncogene, receptor tyrosine kinase)
- ABHD6 (abhydrolase domain containing 6, acylglycerol lipase)
- APBB2 (amyloid beta precursor protein binding family B member 2)
- PLSCR1 (phospholipid scramblase 1)
- KLHL9 (kelch like family member 9)
- CCDC85B (coiled-coil domain containing 85B)
- MMP1 (matrix metallopeptidase 1)
- CRELD2 (CRELD disulfide isomerase 2)
- CLDN10 (claudin 10)
- TBC1D31 (TBC1 domain family member 31)
- RRAGA (Ras related GTP binding A)
- IL17RB (interleukin 17 receptor B)
- OAS2 (2'-5'-oligoadenylate synthetase 2)
- CHN1 (chimerin 1)
- ARMCX5-GPRASP2 (ARMCX5-GPRASP2 readthrough)
- CHKB (choline kinase beta)
- STX1A (syntaxin 1A)
- EPHA3 (EPH receptor A3)
- SLC22A4 (solute carrier family 22 member 4)
- TMEM135 (transmembrane protein 135)
- OMD (osteomodulin)
- BLNK (B cell linker)
- EVL (Enah/Vasp-like)
- UNC93B1 (unc-93B1 regulator of TLR signaling)
- SIRT3 (sirtuin 3)
- ACOX2 (acyl-CoA oxidase 2)
- ZNF589 (zinc finger protein 589)
- SCYL3 (SCY1 like pseudokinase 3)
- ZNF239 (zinc finger protein 239)
- SOX12 (SRY-box transcription factor 12)
- MMP13 (matrix metallopeptidase 13)
- TBPL1 (TATA-box binding protein like 1)
- RFNG (RFNG O-fucosylpeptide 3-beta-N-acetylglucosaminyltransferase)
- COL6A3 (collagen type VI alpha 3 chain)
- DZIP3 (DAZ interacting zinc finger protein 3)
- TXNL4B (thioredoxin like 4B)
- RIN2 (Ras and Rab interactor 2)
- PMM2 (phosphomannomutase 2)
- MMP10 (matrix metallopeptidase 10)
- ACOT2 (acyl-CoA thioesterase 2)
- RBKS (ribokinase)
- PLCG2 (phospholipase C gamma 2)
- NME5 (NME/NM23 family member 5)
- IFIT1 (interferon induced protein with tetratricopeptide repeats 1)
- MLF1 (myeloid leukemia factor 1)
- ELOVL6 (ELOVL fatty acid elongase 6)
- RIMBP2 (RIMS binding protein 2)
- GOLM1 (golgi membrane protein 1)
- CISH (cytokine inducible SH2 containing protein)
- IFITM2 (interferon induced transmembrane protein 2)
- CSK (C-terminal Src kinase)
- TRIL (TLR4 interactor with leucine rich repeats)
- MAST3 (microtubule associated serine/threonine kinase 3)
- SNRPA (small nuclear ribonucleoprotein polypeptide A)
- MCM3 (minichromosome maintenance complex component 3)
- GLB1L (galactosidase beta 1 like)
- TRIB2 (tribbles pseudokinase 2)
- PLBD1 (phospholipase B domain containing 1)
- LIFR (LIF receptor subunit alpha)

Decreased expression (79):
CCNB2, TSEN2, SPAG4, LDHD, TCTN1, DNAJA3, PLEKHJ1, IARS2, RGS2, NT5DC2, ANKRD10, FBXL12, TLE1, CHIC2, CCNB1, PLA2G2D, SNX11, NCK2, LSM5, CCNH, RPS5, GATC, NRIP1, ZMIZ1, ANKS1A,
PAGE1, EGLN1, WNT11, NPDC1, NUP58, RPL18A, CAB39, HOXA1, AVL9, BCL2A1, NFKBIE, PRR7, MAP2K1, GRWD1, CTNNA3, CCP110, FGF17, CXCL9, WARS1, CCNE1, MACF1, HOXD13, PRMT8, TEC, GLRA2,
CCDC85C, TMEM165, COX17, PLEKHM2, CCL19, CTNNAL1, HDAC11, KIFBP, NGRN, FAM8A1, LRRC61, TSEN34, SEMA3G, MORC4, ALDH18A1, PHKA1, SLC35A5, POLA2, RMND5A, METTL22, CENPM, CDK5R1, UBE3C, YRDC, ASB7,
CHD1, TIMELESS, FSTL3, LSM6
